# GENES_CORRELATED_WITH_ERBB2_DEPENDENCY

Organism: Homo sapiens
Source: MSigDB 2026.2.Hs, computational perturbation signatures

Genes correlated with the sensitivity to CRISPR knockdown of gene ERBB2. The procedure to generate this gene set is as follows: we began by generating a CRISPR sensitivity vector using the negative relative cell viability readouts from the DepMap CRISPR screen (release 25Q3, Broad Institute) for gene ERBB2. We aligned this dependency data with DepMap global mRNA expression data (CCLE mRNA, release 25Q3), retaining only the 1,106 cell lines present in both datasets. The overlapping samples were randomly partitioned into a Training Set (66%) and a Test Set (34%). Using an information-theoretic association metric, we quantified the association between the CRISPR dependency target and the mRNA expression of every gene in the training set. This process ranked genes based on how closely their expression aligned with the specific gene ERBB2 CRISPR dependency. Subsequently, we performed a gene set optimization procedure. Using varying numbers of the top-ranked genes we constructed candidate gene signatures. We then computed the association of their ssGSEA-derived enrichment scores against the CRISPR target, and identified the gene set size that maximized the association score in the training data. This procedure defined the final genetic perturbation-based gene set for gene ERBB2. Finally, we validated the gene set against the target in the test set to ensure it exceeded a minimum association threshold (0.20).

Members (45):
SSH3 XDH GRB7 MAL2 NTF4 ELF3 NECTIN4 PLEKHG6 EPN3 TRIM29 SFN PPL LCN2 FXYD3 SLC52A3 LAMC2 EPHA1 KLF5 SACK1H IRF6 FOXQ1 PERP ITGB4 SERINC2 PRSS22
B3GNT3 EVPL GJB3 TSPAN1 DSP TACSTD2 LAMA3 P2RY2 MYH14 ERBB2 C1orf116 TINAGL1 ITGB6 CLDN1 KLC3 ALS2CL KRT16 KRT15 LAD1 SACK1B
